Organism: Homo sapiens
Source: Harmonizome dataset LINCS L1000 CMAP Chemical Perturbation Consensus Signatures
Set type: small molecule perturbation
Association: gene-small molecule associations by differential expression of gene following small molecule perturbation
Measurement: gene expression by L1000 assay

Increased expression (327):
MT2A DUSP3 SH3BP5 ELP1 MT1X DUSP13B SLC66A3 GNAI1 VDAC1 CACNA1H NR1H3 TNS3 LINC00574 MYOZ1 HSD17B10 CYP27B1 KHSRP LYZL6 CKMT2 NT5DC3 AQP2 ARPP19 CASQ1 TULP1 ERICH1
ADAM30 KLF15 CASP2 IRF9 P2RX7 IL12A LY6G6D ACTN2 DNAJC22 COQ8A HNRNPL COL4A4 LRRC32 HRC RNF122 CHIT1 GUCA1B BTN2A3P NEO1 MT1H MTHFR DESI1 INCENP APBB2 PPP1R3A
COL11A2 MYOT COL15A1 ATP2A1 ASIC2 TMEM143 ZNF816 BST2 MEFV CD300C CCR4 TPM3 EOLA1 PDPK1 ANGPTL2 OBP2A NINJ1 MS4A5 EPPK1 MT1G DNAJA3 OR2S2 MYL2 WHR1 AMPD1
TNNI2 TRPV5 BFSP2 LUC7L2 CCDC88C TNNT3 RARRES2 FHIT TEAD1 ASGR2 EMC9 GPX2 MMP12 GRIN1 CKM AGRP OPTN DIO3 NFAT5 CHRM4 TSPYL2 GARNL3 EMC6 SLC39A14 RAB11FIP1
MTERF4 SPMAP2 SOBP KREMEN2 PHKA2 CEACAM4 VTN CNKSR1 DIP2C TTN NPY6RP POLR1C GPR31 SLC30A1 ARHGEF28 GLRA1 LOXL3 DENND6B SOX13 KLHL3 HSD17B3 HHLA1 KCTD14 ZNF552 ANKRA2
ABCD1 TAP2 PLEKHG3 PSG7 SPHK1 PAK6 ZNF528 SMG9 PRDM11 KSR1 PLEKHJ1 CD40 ZNF467 CTSH BTN2A1 MYF6 TAP1 IDI2-AS1 MYH7 LHX6 LMTK1 GPRC5B CXCL10 CADM1 MAMLD1
EIF1AY KRT33B CYP21A2 RASAL1 NME3 TXNL4B ZNF212 MECP2 ETV5 SIGLEC7 MYL11 RPL3L RNF121 ATP9B IFNA4 PLA2G2D CMTR1 ADAM9 FSTL4 PCDHB1 TOR3A HACD1 MRPL4 MREG PRR14L
CHRNB3 ITGB1BP2 FGA ERF ETV7 P2RX2 CCNB1 LEF1 C3orf36 PIM1 CUL9 MYOM1 CA11 MYBPC2 DCAF11 SCLY FSCN3 CYP17A1 PSME2 AK4 XIAP CTDSP2 MITF ACTN1 MT1HL1
ZBTB38 IMPDH1 PRKAB2 UTY CYP11B1 TRPC1 AMBN AOAH MICAL2 ACVR2B-AS1 PACS2 MYOZ2 AOC2 MYL3 TBC1D31 RRN3 ITGA7 EMC1 TYR PLXNA2 GNG10 H1-4 CXCR4 PDE8B ZBTB10
EOLA2 RSF1 PTGIR PDE6D FGB LAG3 AOX1 GAPDHS SMPX FAM153A SERPINA5 BMP1 SATB2 HAUS7 USP47 LINC03124 MYOM2 ADTRP PYGM OARD1 CACNG1 CORO2B CTSB TUBB4A AKAP3
LARGE1 CRTC3 RUSC2 SLC35D1 KDM5D ACTL7A SELP FGG MT3 PKNOX2 CTNNB1 CAPN9 ZNF835 KCNJ14 GALR3 PPP3CC NEU3 ARHGEF38 TNNC2 HSPB7 ROGDI SLC22A8 SOSTDC1 PDGFRB SERPING1
TRIM21 NSD3 PFKM IL21 RAMP3 ACOT9 LUZP4 SRPK3 ANGEL1 KCNQ1 PCK2 PMFBP1 PSMB9 AP3M2 CXCL11 CSRP3 ISG20 SCAMP3 TMEM161A WWC2 RHOBTB1 LDLRAD4 EPHB3 YWHAH-AS1 ORM1
DOC2B ITIH4 GKN1 NDUFAF1 BBX HEY1 DCTPP1 HCP5 CDC5L ADGRL1 TESC GTPBP3 COL5A3 RARG GCC1 AGPAT3 IGFBP5 PPP1R1A HRH3 SLC6A16 PGM5 PRDM12 SMARCD3 EXTL1 WNT10B
ERCC4 MFF

Decreased expression (352):
PLCB3, CLTC, IKZF1, ADH5, LYN, RPL35A, MAT2A, SLA, PRODH, LPAR4, HSPA8, APBB1IP, LILRB5, SPOP, ZSCAN31, UQCRB, CRYGD, AIPL1, RPS25, DDC, SASH3, DEGS1, FLRT3, STAT5B, CISD1,
HAVCR1, HUNK, FABP2, ZNF384, RPE65, NKX2-1, ARAP2, NALF1, SCRN3, ZBTB44, CLIC2, RTEL1, SIGLEC8, MORF4L2, ZNF613, SPATA31F2P, NDUFC1, IL3, MAPKAPK3, TLR4, SLC15A1, NPEPPS, YWHAB, TPMT, MTTP,
TRPV6, LIN7A, FGFR2, TMX2, ALDOA, SKP2, COX4I1, CCT5, GPATCH3, DPP4, CLIC1, PABPC3, ATMIN, EPHA3, TBX6, MGAT4A, SLC17A6, RPS14P3, RPGR, SH3BGRL3, NDUFB4, ABCD4, PRKG1, ADORA3, MMRN1,
MATK, AIRE, CTNND1, OSGIN2, RAB3B, TMPRSS2, DAXX, RPL36, RPL24, CD160, DSG1, APLP2, ALPI, ZNF646, THAP9, PPP1R14B, MAP1LC3C, P2RX3, ITSN1, PER3, SS18L1, RAG2, FCRL2, ASTN2, HHLA2,
ACOX3, CD302, SLC5A12, OSBPL3, PCDH1, OR10H1, SAMD14, ZMYM6, ACOXL, CD5L, NACA, UNC13A, CDHR2, DSPP, YWHAQ, SLC16A5, RPL32, DNAI7, RPS7, KXD1, TRAK1, IFNA2, ARHGAP6, IL13RA2, STEAP1B,
BORCS8, COLEC12, OGDHL, SLC1A1, SLC22A4, SEMA3D, RBM17, GLP1R, CYP7B1, TBC1D8, PARP8, OLR1, CDR2L, EXD3, GNL1, SLC34A2, KCND2, PCF11, TEX30, SNX24, PON3, RPS20, FAF2, NINL, NLGN4X,
RPL28, ARGLU1, PDZK1IP1, KIF1C, NUP160, SLC13A1, CADPS, RPN2, ATP5MC2, STMN2, CDC25B, ALG12, TRHDE, KRT3, RPL26, TCOF1, PCBP2, PHF20, LYL1, SPATA7, RGS16, SLC4A4, GPBP1L1, TSPAN32, TJP3,
ATP5F1E, BANK1, BLK, IKZF4, CRH, KLHL36, SLC6A11, MRAP, BTNL8, RPS24, LRRC19, SRSF7, FBXO42, NPEPL1, ENOX2, DNAH2, SLC26A4, TDG, ZNF557, MIIP, ZSWIM1, BPESC1, SI, TUT1, ABHD5,
FOXN3-AS2, ELOA2, DPY19L1, MSRB1, CDHR5, DPY19L1P1, NCKAP1L, NFE2, PLD2, TLR7, RPL35, HNRNPAB, ZNF80, TAF12, S100A11, USP32P2, VRTN, PKLR, XIC, SRSF3, ZNF234, CDKL5, TOP3A, UFC1, SCN1A,
MROH9, SIM1, CASP10, KMT2D, CLCA3P, OSBPL11, VNN1, PIK3CG, GCM1, GAL3ST4, PDE7B, GPR85, CCDC181, SPART, RACK1, KANSL1L, OR1A1, MEOX2, SPO11, RPS6KA2, SLCO4C1, CCL13, COPB2, CFAP43, NACA4P,
SLC15A2, IL4, ATP5ME, GAP43, DCLK1, TM4SF20, SNAP23, LSM5, ZNF155, CBS, LDHA, VHL, CRLF3, CH25H, PCBP1, SRD5A3, ZNF750, TRPC4, DZANK1, NUDT13, ABCC9, GP1BB, COX7C, MORC1, RUVBL1,
MED15, NXPE3, CD1E, ENG, SERINC3, POGLUT2, CMPK1, FAM234B, ACKR4, MAP3K13, BDH2, BIN2, ATP5PD, EEA1, BBS4, MCF2L2, OXA1L, ATP8A1, PIGL, MYH15, TRIM15, IFRD2, ZNF133, IFT57, ZIC1,
NDNF, KEL, ADAM2, P2RY10, ABCB1, KLHL23, L1TD1, ADGRA3, SMIM14, PNMA8A, HINT1, SHOX2, MEP1B, RPS14, GNG12, FFAR3, SEC62, BAHCC1, ST8SIA3, ELOVL4, FEZ1, CHST12, CHD9, ZNF682, TUBGCP5,
PTRH2, TMEM254, ADRB2, KIAA0408, DDX5, TUBG1, B3GALNT1, PREX2, RPL12, PAXBP1, AQR, SPA17, CCL23, KPNA2, MILR1, ELAVL2, SNF8, LIN28A, GAS6, TAOK3, EEF1A1, ARF4, METTL16, EPHX3, RBKS,
AMACR, TRMT112

Gene list: BRD-K75143842
